Organism: Mus musculus
Source: Enrichr library HDSigDB Mouse 2021
Set type: gene signatures collected for Huntington's disease research
Resource: https://www.hdinhd.org/

Genes (203):
Nphp1 Usp2 Lin7c Slc35b3 Timp3 Mast3 Mau2 Ppfia4 Pacrgl Mafb Yy1 Rps6ka1 Prkag2 Hmgb1 Tm9sf2 Ets1 Dmtf1 Acvr2a Celf1 Slc46a3 Mak Ppil4 Slain1 Cbfa2t3 Cotl1
Hs3st1 Wdr77 Cdk5r1 Mcl1 Ppp1r1b Mlec Dlk2 Peli1 Csgalnact1 Tmpo Sun1 Utrn Elk1 Pygb Rbm7 Lgals1 Foxn2 Synj2bp Anapc16 Nr4a1 Olfm1 Itm2c Lmo7 Sec61a1 Mcm3ap
Kpna4 Cmpk2 Vcl Kdm5b Moxd1 Sort1 Qtrt2 Irak1bp1 Chst11 Dusp18 Nell2 Rasgrf1 Ing2 Odf2 Fam3c Fbxl3 Crocc Rab3d Sgcb Id3 Gpr85 Psd3 Matk Dlg1 Map7
Papolg Hnrnpdl Hs2st1 Mid1ip1 Tdg Opn3 Pdk1 Sidt1 Plk2 Frmd4b Btg3 Pcsk2 Hmgn2 Rbm4 Aph1a Caprin2 Slitrk1 Pdlim7 Speg Slf1 Smc4 Cmya5 Samd8 Kdm6a Phactr1
Mme Rsrc2 Ccsap Limd2 Ngef Epn2 Per2 Camkv Taldo1 Arhgef40 Poglut2 Fam53c Tbl1xr1 Cetn2 Drc1 B3galt2 Spop Mmd Cort Acta1 Nme7 Mettl23 Ncor1 Med23 Magi3
Lpcat3 Bub3 Hlf Arhgef25 Kcnc4 Nin Ugdh Lhx6 Dtwd1 Otub2 Gna13 Bcl2l11 Caprin1 Mtmr9 Nr3c1 Ctnnb1 Kdelr2 Wbp11 Tmtc4 Gabrb1 Xpo1 Otud7a Polr3k Pip5k1a Camk2b
Akirin2 Usp47 Secisbp2l C1qtnf12 Nap1l1 Caln1 Macrod2 Riok3 Pkia Wdr13 Rnd3 Nfe2l3 Gatm Vps26b Hopx Otud4 Baiap2 Imp3 Hpca Cpped1 Hmces Atf1 Mtf2 Dlgap4 Pcp4
Brpf1 Pds5a Ncoa6 Angel2 Prkcb Actn1 Sir2l1 Slc1a4 Sumo2 Fam76a Gpr83 Cln8 Ypel1 Ubr7 Kdm3a Cryl1 Arhgap21 Rbm26 Junb Bach1 Rasgrp2 Smad4 Wdr90 Ska2 Ints7
Erlin1 Leprot Arf3

Set: Glutamatergic Neuron Gene Module 2 PMID19638972
Study: PMID:19638972
